BRD-A19500257_geldanamycin_A375_24.0_h_10.0_um
Homo sapiens, Harmonizome dataset LINCS L1000 CMAP Signatures of Differentially Expressed Genes for Small Molecules

Set type: small molecule perturbation
Association: gene-small molecule associations by differential expression of gene following small molecule perturbation
Measurement: gene expression by L1000 assay

Increased expression (216):
ASS1, TNFRSF10B, PLXNB2, HDLBP, BAX, ALOX15B, ACTA2, ADIRF, SNCA, TOX, CITED2, NOP53, FAS, SELENOW, OSR2, ATG14, CA2, EFEMP1, COL8A2, THBS3, PBX1, RAB11FIP1, RPL38, HSPA4L, CPQ,
PTN, ATF3, SOX2, MAOA, DNAJB6, SCPEP1, LRPPRC, RPS21, BBX, KIZ, ACKR3, LITAF, PHLDA3, CDKN1A, SLC38A1, GUSBP3, PTGDS, ELP1, RGCC, KCNJ2, TPD52L1, PCP4, N4BP2L2, HOXA5, CRABP2,
CD40, NUPR1, FADS3, 1060P11.3, H2AC6, SLC35D1, GLUL, GAB2, DDB2, TUSC3, PRUNE2, LDB3, SCGB2A1, ZMAT3, HSPH1, PFKM, ZNF322P1, FUT1, CES2, TNFSF4, JUP, COL16A1, H2BC12, HSPA1A, PLCB4,
IFT57, DHRS7, SERPINF1, PTPRN2, TRIM2, FAXDC2, KRT19, P3H2, PSAP, TLE4, PLTP, GOLGA8B, IGFBP6, PTPRD, TOB1, PTGER4, NOTCH1, PTP4A1, SUPV3L1, ALDH5A1, COX7A2L, FDXR, SOX4, FHL1, DSG2,
STON1, RNASE1, ZSCAN18, CCN5, MSMB, XIST, EIF2S3, GPNMB, FGFR2, SELENOP, ERBB2, CA11, HSP90AB1, GOLGA8A, FNBP1, DES, NXN, CFB, ST13, RPS27L, FXR1, CYFIP2, BTG2, CRIM1, ACTG2,
UCHL1, OSBPL9, CRYAB, DKK3, GM2A, PIK3C2B, TTC39A, PAWR, PTGIS, MAGEH1, KRT15, SESN1, LTBP1, PBXIP1, FST, SCUBE2, GOLGB1, YPEL5, GAS6, TNNC1, STAT6, CELF2, TRIM22, RETREG1, CCNG1,
ANXA4, HSPD1, SULF1, KRT5, TP63, FEZ1, RAD50, NDUFA10, HSPA6, RGS2, SNX6, GDPD5, RPL28, NPEPL1, CHAC1, KLHL24, ARMCX1, MYLK, NRCAM, ISYNA1, SNHG32, DDIT3, TMEM35A, H2BC5, TP53,
NINL, CXADR, COL4A5, SCGB1D2, GJA1, WSB1, COL3A1, BEX4, CRABP1, PEG3, MAP7, MTUS1, CHI3L1, PPL, CBLB, KAZN, BAZ2B, CLNS1A, ARMCX2, EIF4B, DST, DAPK1, DNAJB2, S100A8, ORM1,
ZNF423, MFAP5, EPS8L2, WFS1, JAM3, FTH1, CCND2, ENPP2, MDM2, CLU, COBLL1, KRT6A, DLK1, LMO3, AQP1, QPRT

Decreased expression (377):
PPP1CA, CCNF, ETV1, HLA-DPA1, ETS1, HJURP, F3, PRSS3, HES1, PMP22, H2AX, FAM111A, GATM, CENPN, CASP7, KIF11, STX1A, TCIM, FJX1, HLA-DQB1, ETFB, MAFB, AMDHD2, FAM216A, BCAR3,
SRSF7, CDC7, HLA-DRA, H2AZ1, TNFRSF21, TM4SF1, VRK1, PXMP2, PCOLCE2, NEK2, ASPH, USP1, MYBL2, DEPDC1, ICMT, ECT2, AMD1, CRYBG1, GPRC5A, CCNE2, TUBB4B, PNP, SAP30, MIA, UBR7,
FGF13, IER3, CCND3, TNFRSF1A, MMD, NRP1, FOSL1, FCMR, DTL, RFC3, RPP25, S100A2, CXCL14, DYNLT3, SKA1, CKLF, IGFBP7, CLTB, TMPO, SPRY4, YWHAH, TOP2A, TFAP2C, IL6ST, RNF128,
POLA1, CALD1, MMP7, MCM5, SLCO4A1, HLA-DPB1, ETV4, CDK1, APOBEC3B, MKI67, NCAPH, ADRB2, DUSP7, PTMA, CDC45, TUBB2A, G0S2, SMAD3, EBP, EXO1, CD58, KIFBP, HMGA2, GLRX, ID1,
CDCA8, CD9, HBB, SOX9, CD55, NPY, SUV39H1, PMAIP1, MCM10, CARHSP1, KYNU, NES, PTX3, CDH2, EDNRB, MPHOSPH9, POP5, LYPD1, CSRP2, DKK1, CIT, TK1, SHCBP1, CALM1, DHFR,
KIF14, PTPN12, CCNA2, CCND1, PARP2, ESPL1, TACC1, MELK, GNB1, KIF22, PHLDA1, JADE2, NET1, FABP5, CBFB, JAG1, PLPP3, S100A7, CEMIP2, KIF23, TUBG1, TGFA, PLAT, NTS, NQO1,
ID3, ETV5, AURKB, SCML1, SRPX, CMC2, MCM3, WSB2, H1-0, HAT1, DUSP5, SLC39A4, ALDH1A3, KIFC1, MICB, BNIP3, ENO2, CXCL1, PLK4, ACTN1, AKAP12, DENND5A, COQ2, GNG11, TCN1,
NDC80, RRM2, NRN1, LIF, CDCA4, PODXL, CENPI, IGFBP3, HOPX, CEP55, ANO1, MGLL, PLAU, CUTC, COL4A1, KIF18B, WWTR1, PPARG, PRKCA, KRT10, CHSY1, IMPA2, ATAD2, UPP1, FANCI,
EXOSC9, EGR3, AXL, CENPU, PLK1, NCAPG2, ITGA6, AP1S2, EFHD2, MSX1, POLA2, RMI1, TLR4, TIAM1, RAD51, UAP1, SPC25, NPAS2, PSRC1, DSN1, MAD2L1, HLA-DMA, CCN2, NT5E, FOXM1,
TRIP13, ASF1B, CSGALNACT1, DNMBP, DCBLD2, TPX2, MARCKSL1, HMGB1, CDK2, CDC25A, POLR3K, ZWINT, HEY1, TIPARP, DEFB1, KIF4A, NUSAP1, REG3A, IL13RA2, TSPAN8, EPHA2, TRIB2, TMSB15A, GALNT6, IGHD,
COL4A2, SH2B3, GSTM3, CD74, SACS, FEN1, FABP7, SERPINE2, CDK2AP1, GINS3, COL9A3, SPRY2, SLC25A11, CYP1B1, EMP2, NEIL3, BOP1, DBF4, TFAP2B, APOLD1, CDCA3, NCAPG, CCDC85B, PITPNC1, TMEM204,
MOK, NETO2, CENPA, CXCL8, OIP5, PLAUR, ADAM19, BLM, CST4, RUNX3, CD24, COL6A1, ELOVL6, IFI16, LPL, IGHM, TACC3, PSMC3IP, PBK, FBXO5, PDE2A, CST1, LAPTM4B, KIF20A, FXYD5,
GAS7, RFC4, STIL, GEM, CENPF, ENC1, KIF15, MYBL1, BRCA1, LMNB1, EIF4EBP1, NOSIP, S100B, TGFBI, CDKN3, FZD7, SLC20A1, PPP3CA, EFNB2, TGFBR2, RNF167, EMP1, POLE2, PRC1, CBR3,
IER2, TLE1, JPT1, PRIM1, TNC, CDC6, MAP2K3, PIMREG, CD302, PMEPA1, DSCC1, DUSP6, ATP1A1, HLA-DQA1, GTSE1, SPATS2L, HLA-DRB1, DCK, ELK3, CRISPLD2, IGFBP2, MGP, PHLDA2, RBL1, PFKP,
PLEC, KIF2C, RAD54B, TIPIN, RAB31, UBE2C, GINS2, SLC43A3, NRGN, LEF1, DUSP4, PGAM1, RFC2, RNASEH2A, NT5DC2, NID1, BIRC5, STC1, TCL1A, PDGFRA, TNFAIP2, PLAC8, SMAGP, ENO1, SPAG5,
UBE2S, SNAI2
